# metaraminol

Organism: Homo sapiens
Source: Harmonizome dataset LINCS L1000 CMAP Chemical Perturbation Consensus Signatures
Set type: small molecule perturbation
Association: gene-small molecule associations by differential expression of gene following small molecule perturbation
Measurement: gene expression by L1000 assay

Increased expression (11):
- NR3C1 (nuclear receptor subfamily 3 group C member 1)
- SNAP25 (synaptosome associated protein 25)
- ZMYM2 (zinc finger MYM-type containing 2)
- E2F2 (E2F transcription factor 2)
- ZNF250 (zinc finger protein 250)
- KCNJ16 (potassium inwardly rectifying channel subfamily J member 16)
- NECTIN3 (nectin cell adhesion molecule 3)
- FHL1 (four and a half LIM domains 1)
- DSCAM (DS cell adhesion molecule)
- PEX14 (peroxisomal biogenesis factor 14)
- LGSN (lengsin, lens protein with glutamine synthetase domain)

Decreased expression (11):
- TMEM45A (transmembrane protein 45A)
- CD163 (CD163 molecule)
- SHROOM2 (shroom family member 2)
- LAD1 (ladinin 1)
- ARHGEF26 (Rho guanine nucleotide exchange factor 26)
- RETREG1 (reticulophagy regulator 1)
- COPS7A (COP9 signalosome subunit 7A)
- COQ8A (coenzyme Q8A)
- NVL (nuclear VCP like)
- TOMM34 (translocase of outer mitochondrial membrane 34)
- OXCT1 (3-oxoacid CoA-transferase 1)
